A549 UNC0379 1ΜM 24H
Homo sapiens, Enrichr library Sciplex Drug Perturbation Signatures 2025

Set type: genes differentially expressed after treatment with a drug or compound
Resource: https://jaspar.elixir.no/

Up-regulated or higher (500):
ABCA2, ABCC1, ABCC2, ABCG2, ABHD12, ABHD2, ABTB3, ACBD6, ACOX1, ACSS2, ACTN4, ADAM17, AFF1, AGO3, AGPAT3, AHCYL1, AK4, AKR1B1, AKR1B10, AKR1C1, AKR1C3, ALDH1A1, ALDH3A1, ALDH3A2, ALMS1,
AMBRA1, ANAPC16, ANO5, ANP32A, AP2A2, AP2M1, AP2S1, APMAP, APRT, AREG, ARHGAP5, ARHGEF2, ARK2N, ARL3, ARRB1, ASPH, ATAD5, ATOX1, ATP11A, ATP1A4, ATP1B1, ATP2B1, ATP5MF, ATP5MJ, ATP6V0D1,
ATP6V1H, ATRAID, BASP1, BAX, BAZ1B, BAZ2A, BCKDK, BCLAF1, BFAR, BHLHE40, BICDL1, BMPR2, BNC2, BRD2, BSG, BTN3A3, C5, CACNB4, CALR, CALU, CARHSP1, CARNMT1, CAVIN1, CCT2, CCZ1B,
CD151, CD24, CD320, CD44, CD81, CD99L2, CDC42EP4, CEACAM6, CEMIP2, CENATAC, CENPP, CEP350, CHD7, CHORDC1, CIAO2A, CKAP4, CLPTM1, CLTC, CMTM4, CMTM8, CNIH1, CNNM1, CNTN1, COPE, CORO1B,
COX7C, COX8A, CP, CPSF3, CRTAP, CTSD, CWF19L1, CYB5B, CYP24A1, DCAKD, DCTN4, DDOST, DDX17, DDX56, DEGS1, DENND1A, DGAT1, DHCR24, DHX29, DIAPH1, DIPK1A, DNAJA1, DNAJC5, DNM2, DNMBP,
DPY19L1, DPYSL2, DRAM1, DST, DSTN, DTYMK, DUSP5, EFNA5, EGFL7, EGFR, EIF1, EIF2B3, EIF4G3, EIF5AL1, ELAVL1, ELOVL1, EMC10, EMC3, EMP3, ENC1, ENO1, ENTPD4, EPAS1, EPB41, EPHX1,
EPRS1, ERRFI1, ETV4, EXOC6B, FADS2, FASN, FAT1, FBXL20, FBXW7, FCGBP, FCHO2, FDFT1, FDPS, FGFR1, FGG, FILIP1, FKBP14, FKBP3, FLNB, FMNL2, FTH1, FTL, FUCA2, FUS, FXYD5,
GAPDH, GCNT2, GCNT3, GFOD1, GGH, GKAP1, GNAL, GNAS, GNE, GNG5, GNL3, GNPDA1, GOLPH3, GOPC, GPHN, GPRC5A, GPX2, GTF3C1, GTF3C2, GULP1, HACD2, HACD3, HARS1, HDGFL3, HEATR5A,
HECTD1, HIF1A, HINT1, HM13, HMGA1, HPCAL1, HTATIP2, HUWE1, IGFBP4, IKBKB, IL13RA1, INO80E, INSL4, IPO7, IRF2BP1, IRF2BP2, IRS2, ITGB5, ITM2C, IWS1, JAK1, JAZF1, JUP, KANK1, KDELR1,
KLF5, KLHL23, KPNB1, KRT8, LAPTM4A, LARS1, LDHA, LDHB, LEMD2, LMAN2, LMNB1, LOC112694756, LOXL2, LRP10, LRP1B, LRP6, LRRFIP1, LTBR, MACF1, MALT1, MAP1B, MAP7, MARCHF7, MAVS, MB21D2,
MBD5, MECP2, MED13, MEGF8, MEGF9, MFN1, MGST1, MIPOL1, MKLN1, MLEC, MLKL, MLXIP, MORC4, MRFAP1, MRPL20, MRPL30, MRTFA, MRTFB, MSMO1, MTA3, MUSK, MYDGF, MYL6, MYO10, MYOF,
NAA16, NACC2, NBEA, NBEAL1, NDUFS4, NEDD4L, NFE2L2, NHS, NIBAN2, NIN, NKAIN3, NKTR, NOL10, NONO, NOP56, NOSTRIN, NQO1, NQO2, NR6A1, NRCAM, NSMCE2, NSRP1, NUDC, NUP153, NUP160,
OCIAD1, OGDH, OLA1, OSBPL10, OSBPL3, OSMR, P3H4, PAFAH1B2, PARD6B, PCDHB16, PCSK6, PCYOX1, PDE7B, PDHX, PDSS2, PFN1, PGRMC2, PHGDH, PHPT1, PIGM, PIGU, PKM, PLCE1, PLOD2, PLS3,
POLA1, POLDIP2, POLR1D, POLR2L, PPARGC1B, PPCDC, PPIB, PPM1H, PPP1CA, PPP2R1A, PPP2R5E, PRDX1, PRDX4, PRELID1, PRKAR1B, PRKAR2A, PRSS23, PSMC4, PSMD1, PTDSS2, PTGR1, PTMS, PTOV1, PTPN9, PTPRJ,
PTPRK, PXMP2, RAB11A, RAB11FIP1, RAB6A, RAD21, RAD51B, RAD51D, RANBP2, RASSF8, RC3H2, RFWD3, RHBDD3, RNF145, RPL12, RPL19, RPL23, RPL27, RPL31, RPL37, RPL39, RSL1D1, RSPO3, RTN3, RTN4,
S100A10, S100A4, S100A6, SBNO2, SCAF11, SCAMP3, SCD, SDF4, SEC61A1, SEMA4G, SERBP1, SET, SETBP1, SFT2D2, SGMS1, SHROOM3, SKA2, SKAP2, SLC12A2, SLC1A5, SLC23A1, SLC2A6, SLC35B2, SLC35B4, SLC35E3,
SLC35F5, SLC38A2, SLC38A7, SLC7A1, SLMAP, SMC5, SMG6, SMG9, SMU1, SNAPC1, SNTB2, SNU13, SNX17, SNX6, SPAG9, SPATS2, SPECC1, SPIRE1, SQLE, SQSTM1, SRC, SSR3, STAT1, STAT5B, STAU1,
STRN3, SUMF2, SYCP2, SYMPK, SZRD1, TACC2, TAX1BP1, TBC1D9B, TBCA, TCF7L2, TCIM, TEAD1, TESC, TGFBI, TGOLN2, TIAM2, TKT, TM4SF18, TM9SF3, TMBIM4, TMBIM6, TMEM135, TMEM214, TMEM245, TMEM87A,
TMEM9, TMPO, TMSB10, TMTC3, TNPO1, TNS3, TOB1, TOR1AIP2, TPD52L1, TPI1, TRIM44, TRIM56, TRIML2, TRPM7, TTLL10, TUFM, TXN2, TXNRD2, UBA52, UBE2I, UBL4A, UGDH, UGP2, UNKL, UQCC1,
UQCR11, URGCP, URM1, USF2, USP22, UTP4, VCL, VDAC2, VEZF1, VPS72, VTI1A, WDFY3, WNK1, WWTR1, XPO5, XPO6, YARS1, YIPF4, ZBTB1, ZBTB44, ZC3H14, ZC3H3, ZDHHC20, ZFR, ZNF195

Down-regulated or lower (500):
AAGAB, AARS1, ABCC3, ABI2, ABL2, ABR, ACACA, ACER3, ACOT7, ADGRL2, AFG2A, AGAP1, AGFG1, AGTPBP1, AK1, AKAP10, AKAP13, AKAP8L, AKAP9, AKT3, ALDH3B1, ALDH7A1, ANAPC5, ANK3, ANKRD28,
ANXA4, AP2B1, AP3B1, APBB2, APP, APPBP2, ARHGAP11B, ARHGAP26, ARHGDIA, ARHGEF28, ARIH1, ARPC2, ASH1L, ASPM, ATAD2, ATAD2B, ATM, ATP2A2, ATP8B1, ATXN7L1, AVL9, B4GALT5, BACE2, BAIAP2L1, BAZ2B,
BCAS1, BCAS3, BICC1, BMPR1A, BPTF, BRAF, BRD4, BRMS1L, BTG1, CABIN1, CACNA1D, CALD1, CAMK2D, CAMSAP2, CAPNS1, CCDC57, CCND1, CCNK, CCNT1, CCT4, CD109, CD2AP, CDC25C, CEBPZOS, CENPE,
CENPF, CEP152, CEP85L, CEP89, CERS6, CFAP44, CFH, CHLSN, CIAPIN1, CKAP5, CLINT1, CLIP1, CLNS1A, CMIP, CNKSR3, CNOT6, CNTNAP3B, COG4, COG7, COL27A1, COL4A5, COP1, COX7A2, CREBBP, CRIM1,
CRK, CSGALNACT1, CTBP2, CTDSPL, CTNNA1, CTNND1, CYFIP2, DENND5B, DHDDS, DHRS3, DHX57, DIAPH3, DIS3L2, DKC1, DMAC2, DMXL1, DNAAF9, DNAJC10, DNAJC2, DNAJC7, EEA1, EEF1A1, EHBP1, EHMT1, ELMO1,
ELP4, EML4, EPS8, ERCC6L2, ERN1, ESF1, ETFA, ETFB, EXOC4, EXT1, FAM107B, FAM193A, FARP1, FBXW8, FCHSD2, FGB, FGD6, FHIT, FLVCR1, FN1, FOXK1, FOXP1, FZR1, GALNT10, GAPVD1,
GATAD2A, GBE1, GEN1, GLG1, GLI2, GLIS3, GLMN, GLYR1, GMDS, GNB5, GOLGA3, GON4L, GPATCH8, GPCPD1, GRAMD1A, GRB2, GSR, HEATR1, HERC1, HERC4, HIBADH, HIBCH, HIP1, HIPK2, HKDC1,
HNRNPC, HNRNPL, HNRNPM, HSP90B1, HSPA8, HSPA9, IGFBP3, IGSF1, IGSF11, ILF3, IMMP2L, IMMT, INPP4B, INTS2, ITGA2, ITGA3, ITGB4, JMJD1C, KAT6A, KAT6B, KATNBL1, KCNT2, KIF18A, KIF1B, KIF3B,
KIF4A, KIFC3, KLF12, KMT2E, KMT5B, KRT18, KRT19, KTN1, KYNU, LAMA5, LAMB1, LARGE1, LARP1, LARS2, LGR4, LIMCH1, LMBR1, LPAR1, LPGAT1, LRBA, LRMDA, LRP8, LUC7L3, LYPLA1, MACROD2,
MAP4K3, MAPK1IP1L, MARCKS, MCU, MED13L, MEIS3, METTL16, MGLL, MGST3, MICAL3, MLPH, MORF4L1, MPHOSPH10, MPP3, MTUS1, MUC5AC, MUC5B, MYADM, MYEF2, MYLK, MYO18A, MYO1B, MYO1E, NAA25, NCOA1,
NCOA2, NCOR1, NCOR2, NEO1, NF1, NFATC2IP, NFIA, NFX1, NINL, NIPBL, NLN, NPEPPS, NR2C1, NRF1, NRP1, NT5C2, NUCKS1, NUP214, NUP35, NUP58, NUP98, OGA, OPHN1, PABPC1, PALLD,
PAN3, PARD3B, PARN, PATJ, PCCA, PCDH9, PCED1B, PCGF6, PDE10A, PDE1C, PDE3A, PDE4B, PDE4D, PDE7A, PDE8A, PDLIM5, PDS5A, PES1, PHC3, PHF20, PHKB, PHYKPL, PIBF1, PICALM, PIK3C2B,
PITPNA, PKN1, PKN2, PKP4, PLCB1, PLCH1, PLD3, PLEC, PLEKHA5, PLEKHA7, PM20D1, PMEPA1, POC1B, POGZ, POTEF, PPA2, PPARG, PPFIBP1, PPP1R13B, PPP1R9A, PPP3CA, PPP5C, PPP6R3, PRG2, PRRC2C,
PSD3, PTBP3, PTK2, PTPN4, PTPRA, PTPRF, PTPRM, PUM2, R3HDM1, RAB1A, RAB31, RAB5A, RALGAPA1, RALGPS2, RALY, RANBP17, RAP1B, RASEF, RASSF3, RBM20, RBM3, RBM33, RBM39, RBM47, RBM6,
RCOR1, REEP3, RERE, RESF1, RHOBTB1, RHPN2, RIOK3, RNASE12, RNASE3, RNF13, RNF19A, RNF213, RNF216, ROBO1, ROCK1, ROCK2, RORA, RPL10A, RPL13A, RPL3, RPL35, RPL8, RPN1, RPRD1B, RPS11,
RPS16, RPS24, RPS29, RPS3, RPS6KA3, RPS6KA5, RSF1, RTTN, RUVBL2, SAMD4A, SAMD8, SEC11A, SEPTIN6, SEPTIN9, SERPINA2, SERPINE1, SETDB1, SFPQ, SH3PXD2B, SHANK2, SHLD1, SHOC2, SHPRH, SIN3A, SIPA1L3,
SLA2, SLC20A2, SLC25A16, SLC39A11, SLC41A2, SLC45A4, SLC7A11, SLTM, SMAD2, SMAD3, SND1, SNRNP200, SOS1, SP3, SPATS2L, SPG21, SPIDR, SPTAN1, SPTBN1, SRRM2, SRSF7, ST3GAL3, ST6GAL2, STAG2, STAT6,
STK10, STRN, SUPT16H, SVIL, TAF15, TANC2, TAOK3, TBC1D8, TBX18, TCF12, TCF25, TENT2, TERF1, TFPI, THSD4, THSD7A, TJP1, TLK1, TLN1, TMED3, TMOD3, TMTC2, TNRC6B, TNS4, TOM1L1,
TOP2A, TP63, TPCN1, TPD52, TPM4, TRA2A, TRAK1, TRAM1, TRIO, TRIP4, TTC3, TTL, TUG1, UBAP2, UBE2D2, UBE4B, UBP1, UBR5, UEVLD, UNC13B, URI1, USP32, USP37, USP9X, VMP1,
VPS35L, WDR70, WDR72, WIPF1, WTAP, WWC1, WWC2, WWC3, WWOX, ZBTB20, ZBTB38, ZC3H18, ZFAND3, ZFAND6, ZFHX3, ZKSCAN1, ZMIZ1, ZMYM2, ZMYM4, ZNF207, ZNF254, ZNF33A, ZNF609, ZNF655, ZSWIM6
